Set: SCYL1
Species: Homo sapiens
Database: Enrichr library LINCS L1000 CRISPR KO Consensus Sigs
Set type: genes differentially expressed after knockdown, knockout, mutation or overexpression of the named gene
Resource: https://maayanlab.cloud/sigcom-lincs/#/Download

Up-regulated or higher (244):
ACAT2 ACSM3 ADH1C ADIRF AGPAT1 AKR1C3 AKR7A2 AKR7A3 ALDH2 ALG6 ALPL ANG ANPEP ANXA6 APMAP APOC1 ARNT2 ASB13 ASH2L ATP6V0E2 ATRN AZGP1 B4GAT1 BACE2 BASP1
BRCA1 C1QA C1QB C1R C2 C2CD5 CA12 CA2 CADPS2 CAMKK2 CCDC47 CCL19 CCP110 CD320 CD74 CDC20 CDS2 CENPB CFB CHI3L1 CHN2 CHSY1 CLC CLU CNN3
COL1A2 COL3A1 COL6A1 COL6A2 COL6A3 CPE CPVL CRNKL1 CSF2RB CST3 CSTA CXCL12 CXCL9 CYBA CYFIP2 CYP4F3 DCPH1 DCXR DHCR24 DLGAP5 DNAJA3 DNASE1L3 DNMT3B DPYD EPHX1
ERGIC3 ERLIN2 ESR1 FAM234B FASN FBXO21 FCER1A FCER1G FGFR1 FGFR3 FKBP10 FKBP4 FLOT2 FRAT2 FST GALNT10 GALNT6 GINS1 GJA1 GLUL GPSM2 GPX1 GZMB HADH HELLS
HGSNAT HLA-DPB1 HTRA1 HYOU1 ID1 IDH2 IFITM1 IFITM2 IFITM3 IFRD2 IGFBP2 IGFBP4 IGFBP5 IMPA2 IMPDH2 INSIG1 IQGAP2 ISYNA1 JARID2 KAZN KDELR3 KIF20A KLRB1 KRT15 KRT5
LCMT2 LMNB1 LMO4 LRIG1 LSM2 LSM5 LTF LYZ MAFB MCM4 MCM5 MCM6 MGP MLPH MMD MMP9 MREG MTHFD1 MUC5AC NANOG NAT1 NBL1 NDRG2 NHERF1 NR2F6
NRGN NTS NUSAP1 OIP5 PAK1IP1 PCLAF PCNA PDIA3 PDZD8 PER2 PGD PIP4K2A PITPNC1 PLBD1 PLEK PMM2 POLE2 PPM1H PPP3CB PPT1 PRDX2 PRF1 PRKACB PRKAR2B PRR7
PSRC1 PUS7 PXDN RAD23B RARRES1 RASGRP1 RBBP8 RBP1 RER1 RFC5 RHOB RNF130 RNF167 RRBP1 RRM2 SCD SDF2L1 SEC14L2 SELENOP SERPINA1 SERPINE2 SERPINF1 SH3BP4 SLC25A11 SLC2A10
SLC39A8 SLC44A4 SLC5A6 SLC6A8 SMC1A SNCA SOD2 SPARCL1 SPCS3 SPRED2 SRGN SSX2IP ST6GAL1 ST6GALNAC2 STK10 TBC1D9 TCN1 TECR TF TFDP1 TFF1 TFF3 THY1 TMEM106C TMEM45A
TMT1A TP53 TRIB2 TTC38 TXNDC9 TYMS TYROBP UBE4B UBR7 UGDH UGT2B28 UNC13B VCAM1 VOPP1 YTHDF1 ZCCHC24 ZMIZ1 ZNF423 ZW10

Down-regulated or lower (244):
HMGCS1, HSPB8, GPX7, RRAS, TGFBI, MAGEA6, ASS1, NVL, SFTPB, HSPA1A, CD99, ZNF83, RHOBTB3, ELF1, AMIGO2, FYN, ZNF586, ZBED2, HOMER1, DTX4, RPS4Y1, RNF128, IL18, PAM, IGF2BP3,
MAGEA3, OAS1, KLK5, NKX2-1, AGTPBP1, PPP1R15A, SSPN, INHBA, PSMD10, S100A10, SMPX, SPOCK1, ITGA3, VDAC1, MAGEA12, ISG20, UFM1, LIMCH1, PTBP2, DDX3Y, SYNM, UCHL1, SLC2A5, FLRT3, SSX1,
SCEL, PMAIP1, IKBKE, KLHL41, RRAGC, OAS2, P4HA2, STON1, LGALS8, TCP11L1, SLC75A1, FEM1C, CST6, FN1, BMP2, L1CAM, CKM, LAMC2, IL1A, KLHL24, TGFBR3, GOLGA8A, NAALAD2, ACTN2, CALCOCO2,
RIPK2, GPRC5A, NEFM, TUFT1, LBH, ACOT9, IFIT1, GNAS, CHEK1, PDE4DIP, STX4, FNDC3B, TMEFF1, ATP6V1C1, CALCA, USP9Y, CYP27B1, LAMP3, POU4F1, PTP4A3, GLRX, ZNF430, TACSTD2, EFNA1, CAST,
VPREB1, PFKP, RRAGD, DDIT3, PHF11, TG, FOLR1, ARL6IP5, NR4A3, PHIP, DES, GOLGB1, STK26, RTCA, TUBB2B, HACD1, ITPR3, CRYAB, RSRC2, MX2, PEG10, ME1, IFIT3, RSF1, LAMB1,
EIF1AY, LGSN, TANK, F2RL1, PALLD, NR0B1, CTNNAL1, ANTXR1, CASP10, CD1E, PHLDA2, MX1, PTHLH, CRABP1, KCNJ16, CDKN1A, CXCL5, TNFRSF21, HTATIP2, AKAP8L, TSPAN8, ADPRM, ATF3, HOXB7, HDAC9,
GSDME, TSC22D1, SFTPA2, PBX3, KLF6, RIT1, CDH19, AREG, APOD, HOPX, TTN, DEGS1, TMEM140, KRT7, VEGFA, CHGB, APLP2, PLAU, IFI44L, CCN3, MATN2, TTF1, COL10A1, IER5, LMO3,
SPAG9, SCD5, ABCG2, GADD45A, DNM1L, IFIT2, MALL, PARP8, COL4A3, PON3, AKT3, QPCT, HSPA6, PCP4, ATP1B3, BHLHE41, ANKRD10, SERINC1, COCH, IFIH1, FOXO1, BTG1, CHRNA3, LIPG, DHRS7,
AIDA, NT5E, TAOK3, MYOZ2, RAB9A, TSHR, RSAD2, DKK1, NRCAM, TPTE, PDLIM1, ASCL1, CD55, AIM2, PDXK, THSD7A, DMAC2L, CLIC5, TM4SF1, KDM3A, LAMB3, MYC, MVP, TDRD7, TENT5A,
E2F2, OAS3, ZNF222, TAC1, DIO2, F13A1, SOX11, KDM5D, MYH3, TNNC1, EGR2, IRS2, BAG2, PRKAA1, YBX3, ACTC1, HERC6, EGR1, COL4A6
